Gene set: BA-15-VE07_10uM
Species: Homo sapiens
Database: Harmonizome dataset NIBR DRUG-seq U2OS MoA Box Gene Expression Profiles
Description: Dose=10uM, SB 216763, Glycogen Synthase Kinase 3 (GSK-3) Inhibitors targeting GSK3A (Novartis, 176158)
Link: https://pubchem.ncbi.nlm.nih.gov/compound/176158
Set type: drug perturbation
Association: gene-drug perturbation associations by differential expression of gene following drug perturbation
Measurement: gene expression by RNA-seq

Increased expression (58):
KRTAP2-3, CCND2, MTHFD1, RPL34, EEF1D, RPL38, EIF3H, S100A10, PDLIM4, RPL7A, RACK1, BABAM2, STX3, RPL22, RPS20, TMA7, PPA1, DCBLD2, NOP53, RPL14, BOLA3, RPL22L1, SYTL5, HSPE1, CHMP2A,
RPL36AL, NCBP2AS2, CXADR, ZNF721, MCAM, SLIRP, FRMD6, SERPINB2, EBNA1BP2, PTGES3L-AARSD1, IL6, ZNF630, UQCR10, MFSD1, RPLP2, RPS28, RPL26, ATP5F1E, RAD52, VEGFA, ST7L, RPS29, MRPL33, SF3B6, NBEAL1,
TPST1, RPL12, NOP16, TOR3A, IMPDH2, VGF, RBM6, KRT10

Decreased expression (926):
NNMT, GPRC5A, DHCR7, RRM2, PTMS, GRN, CTDSPL, CLPTM1L, PLIN3, MTMR14, GNA12, INTS11, SDC4, MUSK, PLAUR, TXNRD1, TIMP2, ING5, TXNRD2, DHRS2, TSPAN31, SND1, MAF1, CCDC102A, C8orf82,
CLMB, SERPINE1, CREB3L4, BNIP3L, SENP3, SSC4D, MTG1, HYAL2, SIN3A, TPM1, RHOG, AGPAT2, SELENOM, ID1, STX10, CAV1, CHMP1A, NRBP1, TM4SF1, KLHDC3, AHCY, ALKBH7, MRPL54, PWWP3A, JUND,
TCF19, MOB2, MVD, PLPP2, CENPM, TMED1, APEH, SLC12A5, PABPC4, MCRIP1, SLC20A1, CSK, ELP3, ZNF395, CTDNEP1, BSG, STMN1, HGH1, CDCA8, RUFY1, TMEM219, TAX1BP3, EVL, COQ8A, C19orf81,
TEX261, ITM2C, LIMS1, CDKN1C, NHP2, COX5B, GTPBP2, PAQR4, PI4KB, RILPL2, TWIST2, EP400, CRYAB, MPV17, NDFIP1, NFATC2IP, MARVELD1, CDC42EP4, HAGH, SMIM29, CENPH, CDK2AP2, SPPL2A, PHLDA3, MT2A,
MAP2K3, TIMP3, SERPINB6, PPP1R11, USP11, BANF1, GUCD1, CMC2, DBN1, MAFK, CSNK1G2, STOML2, PDLIM2, CTDSP2, C19orf12, DNAJC8, SAP18, ARHGAP35, E2F4, MMP24, TSPO, FAHD2B, ERAL1, MED29, TMSB10,
NPLOC4, TGFB2, SELENON, ALDH3A2, BIRC5, ABTB1, PDZD2, SNAP29, PUSL1, NAT10, MYL9, RNF216, TUSC2, C1orf122, TBCD, ELFN1, CTNND1, RXRA, NCAPD3, RFC2, TNFRSF12A, PTRHD1, LSM4, NEDD8, FARSB,
FAM168A, ZNF394, MPHOSPH9, FXN, HMGN4, ZMYM3, LOXL1, PPM1A, POFUT1, DFFA, PCSK7, DCTN2, P3H1, CRELD1, RNF138, RAPGEF2, TOR1A, PHF23, PDS5A, FSTL1, TRIP12, RECQL4, SLC48A1, UROS, CST3,
RNASEH2A, SCD, ST3GAL2, AAAS, EIF4E2, PDIA4, ADA, INTS9, NCALD, SGTA, DALRD3, GAMT, PCYT2, ERG28, PPP1R35, LTAP1, ARL8B, CDKN2C, CCDC28A, CPA4, RPL26L1, LONP1, NAGA, UBAP2, B4GALT3,
BCAS2, PTPRG, KLC4, RIOX1, S100A13, SRRM5, CD81, GNA11, FOXP1, NBR1, CDC25B, TLCD3A, CCDC167, ZFYVE26, ASCC1, UBALD1, MIURF, GATAD2B, AMIGO2, MBTPS1, SELENOO, MYC, CITED2, METRNL, GM2A,
EPHB2, GALNT2, RIPOR2, TRAF4, PIGU, FES, ATPAF2, TRAPPC6A, APOBEC3B, KAT8, TACR1, CHKB, NDRG1, GOLGB1, FBXO44, MCM3, MTMR12, DDAH2, SLC29A3, CNOT9, ARF5, HBP1, PPP4R3B, KMT5A, DERPC,
GSTO1, SPATC1L, TLE1, HMG20B, ADIPOR1, TMEM184B, SLC39A9, MAP4K4, HEMK1, NR1D1, WBP1L, ZNRD2, UBB, GNB5, KIF18B, DDX49, AKR7A2, SPSB2, SEMA7A, DTYMK, TIMM10B, ANKRD54, TMEM39B, LAMA1, FARP1,
ANXA2, RAB1B, PDPR, STEAP3, STAT2, IL32, PLAT, GPX1, TUSC1, ARRB2, SEPTIN8, KPNA6, UBE2D4, METTL26, SRP54, SELENOH, GPS2, CXCL14, ISOC2, KAZN, RALY, SRPK2, GRWD1, RNF44, CCDC97,
AHNAK2, PGRMC2, GNB1L, MIMS2, HAPLN1, DDI2, CACFD1, MAGEA6, CHID1, TAGLN, GRID1, GATAD2A, TNS3, CCN2, UBXN2A, RIPK1, TMEM37, GAK, MAGEA8, CSDE1, NDEL1, TMEM94, RAB8A, RARRES2, CHST14,
COG8, QKI, PRRX2, MRPL38, MFN2, KCNH8, PSEN1, CKAP2L, COX8A, SIRT2, SSU72, JPT2, TGM2, SLC22A17, DYNC1H1, HDAC5, CNPPD1, MRPS34, DUSP12, CERCAM, DDTL, PPM1G, UBALD2, ZNF740, RETREG3,
PRKD2, INO80E, NOL3, ATP5MC1, SS18L1, UBE2M, TLE3, NRAS, AEBP1, SIX5, RPS6KB2, PRR5L, SELENOW, UPK3BL1, SYNJ2BP, ABHD14A-ACY1, MPP2, TSPAN4, HNRNPD, KDM1A, VPS33A, NELFB, GMPPA, VKORC1, VPS28,
CHMP7, TSLIG3A, CIAO1, NUTF2, ARHGEF17, PCED1A, TUBA1A, TEX264, PEMT, CARHSP1, CLDN4, ASS1, RXRB, CHCHD5, KPNA4, BDH1, LMAN2L, COG4, DHRS4L2, B4GAT1, TMBIM1, ERI3, SMARCC1, GNAZ, MXD4,
CTSL, SIVA1, ACACA, LRRC75A, MZT2A, UBE2Z, POLDIP3, MYEOV, GABARAP, BORCS5, DHX8, AURKB, DCTN5, SNRNP40, PPP6R2, CNTRL, CCDC22, C2orf68, HMGB2, ORAI1, C1orf216, AMFR, MANBA, ALKBH4, MEAF6,
IGF2R, ZBED8L, RAB5A, SAMD1, NCK2, KLHL18, ARL4D, BCKDHA, SFTPA2, DDX11, YRDC, TBC1D20, TEAD2, ETV4, LAPTM4B, CEP89, SF3B5, SMIM26, MYADM, TK1, VPS72, DARS2, WBP1, C1orf198, MYCBP2,
TMEM256, ORMDL2, HNRNPUL2, PRKAG1, TRIM11, KRT18, NXT1, EHMT1, HSDL1, ZNF316, IDH1, PTRH1, ADGRL2, RBM4, SRD5A1, DYM, PPP1CA, TTC31, ALDOC, EHD2, RAB34, CADM4, DHX30, FUZ, ETV5,
CCND1, CASK, FOXP4, LGALS3, CLSTN1, SLC12A4, MEPCE, PPIL1, ERLIN1, CARM1, PMVK, DCBLD1, PRMT7, SRSF9, NUDT16L1, SPOUT1, GRB10, NPDC1, DDX56, CSNK2B, NAXE, PCGF3, RAB7B, CSNK1G3, CALR,
PUF60, AAR2, FKBPL, MTMR10, CMTM3, PEX16, CTIF, DLC1, STIL, LETM1, PTTG1, TM7SF3, RTF2, METTL1, KIAA0232, C8orf88, CNOT10, ETNK2, NOTCH3, DVL2, REEP4, TSPAN6, IPO11, DPYSL2, PKN2,
RCC1, MKRN1, UXT, TMEM214, PIP4K2B, P3H2, ADIPOR2, GLTP, RNF166, NUDT14, ARL2BP, TMEM177, MFGE8, FHL2, ARHGAP31, SYNPO, SLC35E2B, TSR1, AGAP3, HAX1, ATXN7L3B, PLCD1, CTPS1, GGCT, PREPL,
SPSB3, KREMEN2, GTF3C4, CAVIN1, RGS12, SMC5, MCM7, TMEM245, ASPM, MRPS18A, PINX1, PINK1, MTUS1, PYGO2, PHPT1, PRDX5, GPX4, HEXA, AFMID, DAPK3, STOM, NME3, PRKRIP1, PIH1D1, TERF2IP,
NINJ1, DGCR6L, SMDT1, PXDC1, RTL10, POLGARF, SP8, DMAC2, AURKA, SRR, MMP14, POC1A, JPT1, TCTA, ARHGEF18, RNF123, WIPI2, PVR, TNNT2, SURF6, KIF4A, CALD1, SSR2, DRAP1, NSMCE3,
SELENOK, SETD1A, GLRX, C19orf33, BCLAF1, UBOX5, RAD51, AGO1, HDDC3, PRICKLE2, CTSB, CHAMP1, DEGS1, PPP2R5D, CCDC32, FADS2, MISP, WDR77, ZSWIM7, GOLGA7, A1BG, LMAN2, MAP3K7CL, SFPQ, MRPS27,
NCBP1, PYCR3, ANKRD52, IRF2BPL, E2F2, AKAP8L, ZFPL1, TANGO2, SPATA20, NADK2, CDK5RAP2, PLAC8, TBC1D7, CCDC127, TSPYL5, TJAP1, CXXC1, CREB5, FZD2, FAM241B, DECR2, EGFL7, TGIF1, ARAF, NAB2,
B4GALT7, RNF181, CNKSR3, TMSB4X, STX2, MDFI, PRR5, KAT5, ARFGAP3, TULP3, ANAPC11, TNRC6B, TRIM28, INAFM1, EFNA4, CHMP1B, ERBIN, ZNF664, ZNHIT1, LRRC45, KIF2C, CLSPN, LMBR1, HDAC6, URB2,
SRSF6, CDK14, UCK1, CUL7, PRELID3A, CTDSPL2, NUBP2, ILK, CLPB, POLE2, STAT6, LOX, C12orf57, ATG10, CRIPT, THEM6, PDGFA, P2RX4, LIMS2, PLAC9, FAM20C, JMJD1C, WDTC1, TRADD, SCX,
SMYD5, PIGX, CHCHD3, CTNNAL1, NPPB, SYCE1L, PPP6C, CORO7-PAM16, TOP3A, VAMP8, NOMO1, MAPKAPK5, SLC44A2, TDRKH, DDX50, TFDP1, COA3, UBXN1, SLC66A2, METTL2A, DYNLL2, HENMT1, ZER1, MRPL12, UNC119B,
SUN2, IKBKB, DOCK6, VPS4B, P4HTM, LOXL2, DOK1, WDR18, BLOC1S2, CHAF1A, KRT7, TSPAN17, POFUT2, PNPT1, SHISA4, SEPHS2, MED10, ABL1, SETMAR, DPY19L3, ZNF428, IGFBP5, PLS3, CUL1, NAPSA,
PBXIP1, PPP2R2D, CLIP3, RASSF2, CDCA4, RABAC1, TIMP1, POTEF, TMEM143, SAV1, NACC2, TREX1, URB1, PRRC2A, RNF5, RFC4, DBI, C17orf58, LAMTOR4, CATSPER1, PARP3, TPR, MGRN1, ITGB5, AP3S1,
RIMKLB, UCP2, INPP5K, ZNF410, ASRGL1, DPP9, KLHL17, FBXW5, BCAM, PITPNM1, HNRNPM, BATF3, RAVER1, ALKBH3, CDC42SE1, SLC39A14, SAFB2, SYTL1, TFPI, BEX4, SFXN5, COMMD9, CKB, PGAP3, CAMK1D,
RHBDF2, SRP19, YPEL1, FOXK1, PLAU, SCAND1, SLC25A32, ACKR3, ANKLE2, MXRA8, ING4, TYMS, NFS1, PTOV1, PSMC3IP, GPSM1, CAMK2N2, ETHE1, MYL2, HSD17B4, TRNP1, MECP2, GMFB, TBL2, EPHB6,
TAF8, GTF2H1, LSM14A, GANAB, MDM4, DOK4, GGTLC2, RFX5, DNASE2, ARRDC1, SHOC1, ATG2A, SEMA3F, TMEM181, MIS12, GEMIN6, SLC41A3, RNF38, LSM7, CGREF1, PRPF6, PTPRJ, CTU2, LIMCH1, CTCF,
GSDMD, SHKBP1, ALKBH6, PRPF4, GAS2L1, ENO1, MRPL40, ANXA8L1, RBM3, POMT1, CAV2, GPAA1, IGSF8, USP3, SLC25A29, AKT3, ANXA3, HDHD5, PRAF2, MAST3, IQGAP1, ATXN7L3, INTS3, GLYCTK, SRD5A3,
PPP2CB, GORASP2, GINS1, CAAP1, UBXN6, VPS26C, CCNJL, IFITM2, SACK1H, TMEM255B, VPS33B, DNAAF2, TMEM97, EPC2, KLHDC8B, PDCD4, SLX1B, PIP4P1, HOXC9, CEBPD, YJU2, TRMU, MADD, ISG20, HERPUD2,
GXYLT2, PYCR2, SSBP4, PRDX2, SEZ6L2, TINAGL1, YWHAQ, CDKN2D, TUBB6, TFG, PTGES2, SCAF11, PNPLA6, DUSP9, RNPEP, HMGCL, ZNF469, CLIC3, PNISR, NME4, DPM3, MMS19, SLC25A13, KDM2B, RANBP2,
MRPL17
